# MAD2L1

Organism: Homo sapiens
Source: CM4AI KOLF21J CRISPRi Gene Perturbation Atlas, Harmonizome

Up-regulated genes (290):
TRAPPC10, TFF3, USH2A, BRD3OS, KCNC4, DYDC2, ZNF287, TMEM74B, GTF2IRD2, SPATA1, FHIP2A, GDPD5, FBXO15, ZNF638, BRD10, TNS2, ATP2B3, GRIN2C, IQCE, CRTC3, H2BC17, ADGRA2, CKMT2, ARRDC1, NOTUM,
S1PR5, METTL27, ZNF572, FAM162A, ZNF177, MYOM1, C5orf47, MMP23B, SBK2, ZNF707, ADRA2B, COMMD3, DRD5, CD177, MAPK9, TIGD1, TSPAN2, KLF9, ZNF804A, ORC6, CYB561D2, LRRTM2, AMMECR1L, PHLDA3, GPM6A,
TMED9, NUCB2, PRRC1, IGFBP5, CCDC136, PLCD4, PROKR1, SRRM4, BBS12, QRSL1, PRAP1, FAM3C, TRIM61, DMWD, XDH, OPHN1, POM121C, MLLT6, ZNF518B, BLNK, TXNL4B, TEX52, KAT2B, IFITM10, NTNG2,
A2ML1, NUBP1, DCDC2, CDH6, SCRT1, GRAMD1C, CABYR, GPX3, ATP2A1, UBE2G1, FAM89B, IL10RB, DDIT4L, MATN2, ARL9, NSUN3, TSPAN6, HEMK2, GNB3, CFAP126, UBP1, H4C9, KCNC3, ZNF425, NEB,
ATP8B3, AIF1, ERICH2, RELL2, ARHGAP24, PCDH20, SACK1G, PLAT, NOTCH2NLB, ZNF233, ATL1, LYPD3, IFT52, SULT2A1, SERPINE3, TINF2, ZNF16, SFRP1, LETM2, PKD1L2, DNAJA1, FKBP1C, IL32, HPSE, ZNF395,
SLC35B2, RARB, SGSM3, CBLIF, CRYM, ASPNAT, AQP3, P4HA3, PCYOX1L, GRIA2, SEMA4G, GOLGA8A, C1QTNF1, CBY3, AQP11, IGF1, ERG, FNDC11, RRP1, SLC68A1, MIEF2, PRSS50, ASIC1, GRPEL1, UNC93B1,
SLC25A42, SVOPL, RNASEH2A, RFESD, PCDHAC1, PIERCE2, NKD1, NPTX1, SPON2, TMEFF2, EXOC3L2, IL1RAPL1, CLEC7A, ENHO, BAIAP2, THRA, PCSK4, CHKB, IRF1, SEMA4C, FCF1, BMP7, THAP2, SERPINA5, ACOX3,
GLT8D2, ZNF442, SLC38A5, ADCY7, ATP10A, CNTNAP3C, REC114, KLHL21, IKZF3, MORN5, PKD2L1, PTH2R, SERPIND1, NPHS2, RASA4B, MTA2, MAP7D2, GUCA1B, SMYD4, USH1C, PRDM1, ASIC3, CLSTN3, TUBG1, BTN3A2,
DNAAF4, CTBP2, ZEB1, SCIMP, APOB, CATSPERQ, SLC25A12, H2BC4, STX19, CLEC4G, CEBPA, TRPV4, FRG2C, PMM1, PCDH15, LRRC61, CCDC144A, BTN2A2, HMGCLL1, S100G, PCDHB15, PPP2R5B, CCDC30, DCTN3, RHBDL1,
GIN1, CNNM1, IL12RB2, TIFA, MAF, C3orf49, LIN7C, KIAA1328, PLEKHG6, GTF2A1L, CADPS, GALT, ANO1, JAKMIP3, ATOSB, C17orf100, SCTR, CAPN10, HNMT, WDR88, NPTXR, SNX21, LOC122526780, ZNG1F, SH3RF2,
CLVS2, LPAR6, CPLX2, ZNF264, NAT16, FSIP2, HACD4, MXRA8, PIGL, ZNF296, IGHMBP2, HAS1, ZNF211, NUTM2B, H3C8, MAP2K1, B3GNT4, GPR153, CDH7, TMEM35B, PIGV, SPMIP2, ALOX5, CAAP1, KCTD3,
LRRC7, NOXA1, HTRA2, VPS4A, TBC1D3L, IFIT2, TOGARAM1, ZNF487, RASGRP4, TMA16, COL9A1, SHE, SLC27A3, KLHL42, C14orf132
